Organism: Homo sapiens
Source: Enrichr library LINCS L1000 Chem Pert
Set type: genes differentially expressed after treatment with a drug or compound
Resource: https://clue.io/

Up-regulated or higher (124):
BEX4, OPRM1, ITSN1, NOX4, PRPF18, DPM2, ALDH7A1, BTN2A2, DLEC1, CARMIL1, BAHCC1, PRCP, UBQLN2, AKIRIN2-AS1, NPRL3, HOMER2, TNFRSF11B, TDRD3, GTF2H2B, SYK, AKR1C3, CTNNAL1, RAD50, ALDH1A2, FAM149B1,
HNF4G, LOX, HNRNPH3, IL16, NPR2, TFPI, CLCNKB, OGFRL1, NOTCH1, BCL6, NPAS1, SH3BP5, ITGA2B, NEMP1, AKR1A1, ATP2B1, RBMS1, UBE2C, RPL28, SOS2, AKR1B1, HNRNPAB, ARID5B, TMT1A, AMDHD2,
XBP1, BAP1, FRY, ABCF2, ZKSCAN5, WSB1, NPTN, ATP5F1D, NABP1, LLPH, IKBKE, POLR1C, RTN3, ATXN1, NUDT7, C11orf71, ST3GAL6, CHMP1B, CLDN7, EPS8, EMC7, ATP11A, PNLIPRP2, CD44, HUNK,
ATXN10, BCLAF1, CFH, PPP1CA, WASHC3, PSORS1C2, TBC1D1, LIMCH1, JPT2, AP2S1, ARHGAP28, DDX28, FAM234B, PHKB, PRKAG2, KCND3, CCL18, CNPY2, NALF1, CALU, ITGB3, NR2F6, CA4, UTP14A, TSKU,
MBNL1, ACTG1, DHRS7, APOO, ADAM17, ADCYAP1, DPF2, KIF5C, LAMB4, HDAC6, NPBWR2, ODAD2, ATP2B3, ATF1, DKK3, CXCL2, CDC14B, CENPS, ZNF768, HLA-DRA, SLC26A1, GPR107, HUS1, CCDC59

Down-regulated or lower (103):
ACAA1, ADAM28, ADH5, AICDA, ALPK3, AP1M2, APOOL, ARPP19, ASPN, ATXN7L1, B3GALT1, BABAM2, BBS4, BBS7, BLNK, BLOC1S1, BSPRY, C2CD5, CAPRIN1, CCNT2, CD164, CD28, CD4, CD55, CD7,
CD86, CD8A, CDC45, CENPC, CENPM, CHIC2, CNPPD1, COL8A1, CPNE6, CREBZF, CSPG4, CYP2A6, CYP2E1, CYREN, DENND1A, DHRS2, DICER1, DMAC2L, DOCK6, DOCK9, EDA2R, EGFR, EML3, ETAA1, FAM163A,
FBXL6, FEV, FH, FN1, GET1, GPHN, GRID2, GTF2E2, H2BC8, HESX1, HFE, HLF, HLTF, HSP90B1, HSPH1, IGHM, IHH, LYRM1, MAPKAPK2, MELK, MNAT1, NPEPL1, NR2E1, NREP, NT5DC2,
NUP133, NUS1P3, PAK6, PAPPA2, PCM1, PFKL, PHGDH, PKLR, PLXNA1, PNKP, PRKCQ, PTK2B, RECK, REEP4, RGS5, RITA1, RNPS1, RPL18, RREB1, SCRN1, SIKE1, SKIC2, SLC75A1, SNHG20, SUGCT,
TP53BP1, ZNF451, ZNF586

Set: CPC004 HA1E 6H-ouabain-10.0
